Tubastatin A
Homo sapiens, Enrichr library Proteomics Drug Atlas 2023

Set type: proteins whose abundance changes after treatment with a compound
Resource: https://www.nature.com/articles/s41587-022-01539-0

Up-regulated or higher (148):
THAP1, DNAJC6, ABHD17C, APBB1, EIF5A2, DCHS2, CCDC102A, UBE2S, PPP1R14C, HLA-F, PALM3, LTBP1, CNTNAP1, KLHDC10, LMCD1, IFIH1, LCP1, PDLIM3, ANKRD44, TOP2A, CGNL1, CFAP57, FAM241B, DNAH5, SPATA13,
MAP2, ZG16B, FBXL15, CORO1A, LGALSL, COX16, CADPS2, HEXD, CRYM, PLA2G4A, SRPX, ZSWIM3, FGF2, MBOAT7, KCTD17, CLU, MAD2L2, TM2D3, P3H2, S100A2, KMT2C, NUCB2, CST3, SEPTIN5, REEP1,
RMND1, DOT1L, SOX7, TGFB1, ATG4A, HIVEP1, MERTK, KCTD12, SPSB3, CR2, BLOC1S4, AZGP1, RBM20, SNTB1, SEPTIN3, SLC39A3, RCAN3, SNCA, CBR1, DPP4, AFAP1L1, HPCAL4, KBTBD8, GPRC5B, MSLN,
ATXN7L3B, PIP, CALB2, SEMA4C, SLC6A8, LZTS1, CST6, GPAT4, PDSS1, GRID1, STK17B, LAMC2, ZNF711, HMGB3, OPHN1, ATG10, OSGIN2, SH3BGRL2, SEMA6B, FHL1, B2M, CIZ1, IQCB1, DUOX1, VIM,
DDAH2, SPATA31D1, PREX1, NADK, NEBL, PRR3, TLE2, CYP4F22, MCAM, TNFAIP1, DEPDC7, PLAUR, ENPP1, ARHGDIB, ARHGEF28, TUBAL3, IQGAP2, OSBPL1A, MLF1, RBAK, NDUFA13, FN1, GM2A, LMO7, CTNND2,
TRNAU1AP, PET100, CA8, TMEM200A, ITGB3BP, TSPAN31, ARSK, KIAA0513, PITX1, SLC38A9, CRYBG2, RPL26, SLC7A2, SLC39A8, F13A1, CCNE2, FGB, SDHB, GPC4, RWDD1, TOX2, HBB, NEK6

Down-regulated or lower (140):
- AASDH (aminoadipate-semialdehyde dehydrogenase)
- ABCC10 (ATP binding cassette subfamily C member 10)
- ABCC3 (ATP binding cassette subfamily C member 3)
- ABHD2 (abhydrolase domain containing 2, acylglycerol lipase)
- ABHD3 (abhydrolase domain containing 3, phospholipase)
- ADSS1 (adenylosuccinate synthase 1)
- AGTRAP (angiotensin II receptor associated protein)
- AKNA (AT-hook transcription factor)
- ALKBH5 (alkB homolog 5, RNA demethylase)
- ALS2CL (ALS2 C-terminal like)
- ANO8 (anoctamin 8)
- ARPP19 (cAMP regulated phosphoprotein 19)
- ATL1 (atlastin GTPase 1)
- ATOX1 (antioxidant 1 copper chaperone)
- ATP5PF (ATP synthase peripheral stalk subunit F6)
- ATXN7L1 (ataxin 7 like 1)
- AXIN1 (axin 1)
- BCL9L (BCL9 like)
- BCOR (BCL6 corepressor)
- CALU (calumenin)
- CCAR2 (cell cycle and apoptosis regulator 2)
- CCDC28A (coiled-coil domain containing 28A)
- CDKN1B (cyclin dependent kinase inhibitor 1B)
- CEP112 (centrosomal protein 112)
- CHCHD1 (coiled-coil-helix-coiled-coil-helix domain containing 1)
- CHKB (choline kinase beta)
- CLDN3 (claudin 3)
- COL17A1 (collagen type XVII alpha 1 chain)
- CPPED1 (calcineurin like phosphoesterase domain containing 1)
- CPTP (ceramide-1-phosphate transfer protein)
- CRIPT (CXXC repeat containing interactor of PDZ3 domain)
- CRY2 (cryptochrome circadian regulator 2)
- CYBA (cytochrome b-245 alpha chain)
- DDR1 (discoidin domain receptor tyrosine kinase 1)
- DDX3Y (DEAD-box helicase 3 Y-linked)
- DNASE2 (deoxyribonuclease 2, lysosomal)
- DPYD (dihydropyrimidine dehydrogenase)
- DTX2 (deltex E3 ubiquitin ligase 2)
- ENC1 (ectodermal-neural cortex 1)
- ERBB3 (erb-b2 receptor tyrosine kinase 3)
- F8 (coagulation factor VIII)
- FAM120C (family with sequence similarity 120 member C)
- FBXO44 (F-box protein 44)
- FDFT1 (farnesyl-diphosphate farnesyltransferase 1)
- FTH1 (ferritin heavy chain 1)
- FTL (ferritin light chain)
- GDF15 (growth differentiation factor 15)
- GGACT (gamma-glutamylamine cyclotransferase)
- GPD1 (glycerol-3-phosphate dehydrogenase 1)
- GRB7 (growth factor receptor bound protein 7)
- GRHL1 (grainyhead like transcription factor 1)
- GRN (granulin precursor)
- HACD2 (3-hydroxyacyl-CoA dehydratase 2)
- HBA1 (hemoglobin subunit alpha 1)
- HKDC1 (hexokinase domain containing 1)
- HSH2D (hematopoietic SH2 domain containing)
- IFIT3 (interferon induced protein with tetratricopeptide repeats 3)
- IFRD1 (interferon related developmental regulator 1)
- IGFN1 (immunoglobulin like and fibronectin type III domain containing 1)
- INPP5E (inositol polyphosphate-5-phosphatase E)
- INTU (inturned planar cell polarity protein)
- IP6K1 (inositol hexakisphosphate kinase 1)
- ISCA2 (iron-sulfur cluster assembly 2)
- JPT1 (Jupiter microtubule associated homolog 1)
- KATNBL1 (katanin regulatory subunit B1 like 1)
- LAMC3 (laminin subunit gamma 3)
- LIME1 (Lck interacting transmembrane adaptor 1)
- LSM11 (LSM11, U7 small nuclear RNA associated)
- MBNL2 (muscleblind like splicing regulator 2)
- MCRIP2 (MAPK regulated corepressor interacting protein 2)
- MED10 (mediator complex subunit 10)
- MFF (mitochondrial fission factor)
- MKNK2 (MAPK interacting serine/threonine kinase 2)
- MLXIPL (MLX interacting protein like)
- MSANTD4 (Myb/SANT DNA binding domain containing 4 with coiled-coils)
- MT1X (metallothionein 1X)
- MYBPC2 (myosin binding protein C2)
- MYCBP (MYC binding protein)
- MYLK (myosin light chain kinase)
- NDUFA11 (NADH:ubiquinone oxidoreductase subunit A11)
- NEDD8 (NEDD8 ubiquitin like modifier)
- NEU1 (neuraminidase 1)
- NGLY1 (N-glycanase 1)
- NOS3 (nitric oxide synthase 3)
- NRIP1 (nuclear receptor interacting protein 1)
- NUDT14 (nudix hydrolase 14)
- PCBD2 (pterin-4 alpha-carbinolamine dehydratase 2)
- PCDH1 (protocadherin 1)
- PDCD4 (programmed cell death 4)
- PEX12 (peroxisomal biogenesis factor 12)
- PHLDA2 (pleckstrin homology like domain family A member 2)
- PLEKHH2 (pleckstrin homology, MyTH4 and FERM domain containing H2)
- PPIE (peptidylprolyl isomerase E)
- PPP1R14B (protein phosphatase 1 regulatory inhibitor subunit 14B)
- PRXL2B (peroxiredoxin like 2B)
- PTTG1IP (PTTG1 interacting protein)
- RAB6D (RAB6D, member RAS oncogene family)
- RBKS (ribokinase)
- RBL2 (RB transcriptional corepressor like 2)
- RGL2 (ral guanine nucleotide dissociation stimulator like 2)
- RMI2 (RecQ mediated genome instability 2)
- RNASEH2C (ribonuclease H2 subunit C)
- RNF146 (ring finger protein 146)
- SCAMP4 (secretory carrier membrane protein 4)
- SERINC5 (serine incorporator 5)
- SGSH (N-sulfoglucosamine sulfohydrolase)
- SIGIRR (single Ig and TIR domain containing)
- SIX5 (SIX homeobox 5)
- SLC35A1 (solute carrier family 35 member A1)
- SLC66A2 (solute carrier family 66 member 2)
- SNRPC (small nuclear ribonucleoprotein polypeptide C)
- SP140L (SP140 like nuclear body protein)
- SRSF9 (serine and arginine rich splicing factor 9)
- SS18L1 (SS18L1 subunit of BAF chromatin remodeling complex)
- STMN1 (stathmin 1)
- TAB3 (TGF-beta activated kinase 1 (MAP3K7) binding protein 3)
- TAF10 (TATA-box binding protein associated factor 10)
- TAX1BP3 (Tax1 binding protein 3)
- TEAD3 (TEA domain transcription factor 3)
- THBS2 (thrombospondin 2)
- TMEM208 (transmembrane protein 208)
- TPM4 (tropomyosin 4)
- TRIM16 (tripartite motif containing 16)
- TSPAN6 (tetraspanin 6)
- TWSG1 (twisted gastrulation BMP signaling modulator 1)
- USF2 (upstream transcription factor 2, c-fos interacting)
- USP27X (ubiquitin specific peptidase 27 X-linked)
- VAMP8 (vesicle associated membrane protein 8)
- VGLL4 (vestigial like family member 4)
- XRCC5 (X-ray repair cross complementing 5)
- ZBED6 (zinc finger BED-type containing 6)
- ZBTB7B (zinc finger and BTB domain containing 7B)
- ZC3H12A (zinc finger CCCH-type containing 12A)
- ZNF12 (zinc finger protein 12)
- ZNF236 (zinc finger protein 236)
- ZNF354B (zinc finger protein 354B)
- ZNF446 (zinc finger protein 446)
- ZNF480 (zinc finger protein 480)
- ZNF584 (zinc finger protein 584)
- ZNF653 (zinc finger protein 653)
